Organism: Mus musculus
Source: Enrichr library RNAseq Automatic GEO Signatures Mouse
Set type: genes differentially expressed between conditions of a GEO RNA-seq study

Up-regulated or higher (250):
9930111J21Rik2, AC182748.3, Adam34, Adh7, Agr2, Akr1c13, Alox12e, Alox5, Ankrd45, Ano3, Anxa1, Anxa10, Ap1s2, Apol7a, Atp6v1b1, Aurka, B3galt2, BC023105, Bmpr1b, Bpifa1, Cacna1h, Calcoco2, Capstert, Casp1, Ccdc73,
Ccr6, Cd200r1, Cd244a, Cdh24, Cers3, Ces1b, Ces1h, Cfap20dc, Chd9, Clca1, Clca3b, Cntnap5b, Cp, Cwh43, Cyp2f2, Cyp7b1, Dmbt1, Dmrt2, Dnaaf19, Dsc2, Duoxa1, Dyrk3, Dyrk4, Entpd8, Hlf,
Epb41l3, Erc2, Evi2b, F3, Fads2b, Fancl, Fasl, Fbxl12, Fcgr3, Fer1l6, Fetub, Fggy, Fmo6, Fpgt, Fxyd3, Gabrp, Gdpd2, Gjb4, GM10715, GM10717, GM10718, GM10719, GM10720, GM10721, GM10722,
GM10800, GM10801, GM11168, Gm12327, Gm13081, Gm13147, Gm13633, Gm14404, Gm14412, Gm14538, Gm15193, Gm15666, Gm15712, Gm17131, GM17555, Gm17983, Gm1980, Gm20438, GM21738, GM21750, Gm21978, Gm28438, GM29236, Gm29293, Gm37102,
Gm37515, Gm42561, Gm42661, Gm42669, Gm42785, Gm43498, Gm43540, Gm43960, Gm44520, Gm44578, Gm44715, Gm45038, Gm4787, Gm6522, Gm6591, Gm8267, Gm9732, Gp2, Gpr34, Gpr87, Gsto1, Hif3a, Hsd3b3, Ifi202b, Ifit1bl1,
Ighg2c, Ighv1-55, Igkv5-48, Il1rapl1, Inhba, Ipp, Itgb8, Itih2, Itln1, Itprid1, Kcne3, Kcnh8, Klhdc9, Klk10, Kng1, Krt20, Krt5, Krt6a, L3mbtl2, Lmntd1, Lnx1, Lrrc66, Lrrn3, Ltf, Ly6d,
Ly6g6e, Mageb16, Map2k6, Mettl15, Mettl4, Morc1, Muc16, Muc5b, Mug1, Mup2, Nlrp4b, Oas1g, Opn3, Or14o1-ps1, Or2ag1, Or2ag20, Or2n1e, Or2y1c, Or4a39, Or4a80, Or52z14, Or5b99, Or6c69, Or7e176, Or8k40,
Or8k53, Otulinl, Pak5, Pbk, Pcdh20, Potefam3e, Pramel38, Prl7c1, Prl8a6, Psg25, Rap1gap2, Rcc1, Recql4, Rev1, Rhov, Rhpn1, Ripk3, Rnd2, Rnf217, RP23-328F3.4, RP24-235C16.1, Samd12, Scara3, Scel, Sdcbp2,
Sectm1b, Serpinb10, Serpinb11, Sgo2b, Sik2, Skint5, Mup1, Nat2, Slc5a9, Slc67a2, Slc6a19, Slc9a4, Slco1a8, Sox2, Speer4c1, Sprr2a2, Sprr2a3, Spry3, Stx11, Syt8, Tbc1d1, Tctn3, Tex26, Tgm1, Timm8a1,
Tmcc1, Tmprss11e, Traf5, Trmt5, Trp63, Txndc2, Ugt1a2, Upk1b, Upk3bl, Vmn1r-ps49, Vmn2r-ps114, Vmn2r-ps43, Vmn2r124, Vmn2r33, Vmn2r43, Vmn2r77, Vsig1, Vtcn1, Wrap53, Zc4h2, Zfp286, Zfp454, Zfp600, Zfp7, Zfp987

Down-regulated or lower (250):
Aass, Acoxl, Actc1, Actr6, Adam22, Adamts1, Adcy7, Adgrf5, Adk, Ahcyl2, Alkbh4, Amigo2, Angptl8, Antxr1, Apom, Arap2, Arhgap29, Arhgef25, Ark2n, Armc7, Armcx1, Astl, Atp6v1g2, Atp8a1, Bambi,
Bex2, Bex4, Bgn, Bmper, Brwd1, Ca8, Camk1g, Ccdc136, Ccdc141, Ccl2, Ccl21a, Ccl21d, Ccl22, Cd200, Cd6, Cd93, Cdyl2, Chia1, Chst5, Cldn1, Cldn18, Clec14a, Clic4, Cpm, Cpxm1,
Cst8, Cthrc1, Cxcl15, Cyp2d22, Cytl1, Dclk3, Dpp4, Dpysl2, Dram1, Drc11l, Dusp2, Eed, Efna2, Egfl6, Egfl7, Elovl1, Enpep, Ephx2, Errfi1, Esam, Etv5, Exosc7, F7, Fabp5, Fbh1,
Fbxl9, Fbxo9, Fgd6, Fgfr2, Fgl2, Fgr, Ficd, Fkbp9, Flvcr1, Fndc4, Fut8, Fyn, Fzd1, G0s2, Gadd45b, Gas6, Gfi1, Gm12623, Gm12870, Gm15994, GM21886, Gm43595, Gm5979, Gpam, Gpx3,
Grb14, Gsdmc4, H2-Aa, Hc, Hdac2, Herpud1, Heyl, Hpdl, Hpgd, Hps6, Ighv2-2, Ighv9-2, Iglc1, Igsf3, Inmt, Inpp4b, Insig1, Ipo9, Itga8, Itga9, Itgb1bp2, Itgbl1, Ivl, Kcnf1, Kctd17,
Kdr, Kiss1r, Klf9, Klhl13, Krtap16-1, Lamp3, Lgi3, Limch1, Lims2, Lpcat1, Lrrk2, Lum, Ly6g5b, Lyz1, Lyz2, Fez1, Lzts1, Mad2l1bp, Magee1, Map10, Med22, Mettl25, Mfap3l, Mfap4, Mme, Mmrn1,
Mpzl3, Mybphl, Myct1, Myo5c, Myoc, Napsa, Nat8f4, Nckap1, Nfkbiz, Ngp, Nox1, Npnt, Nradd, Nrp1, Ocel1, Ogn, P2ry10, Pcdh12, Pcdhb10, Pcdhga2, Pcdhga6, Pcyt2, Pdia2, Phf19, Phgr1,
Pla2g2c, Podxl, Polr2b, Pomgnt2, Ppm1f, Ppp1r27, Ppp2r5b, Prss47, Ptprb, Pwwp3b, Tns1, Ramp2, Rasgrp3, Rbms3, Rem1, Rerg, Rnase4, Robo3, Robo4, Rpain, Rrad, Scd1, Scd2, Selenop, Serpine3,
Sftpa1, Sftpc, Sgms1, Shpk, Slc26a11, Slc26a9, Slc34a2, Slc39a8, Slc6a3, Slco2a1, Slco2b1, Soat1, Socs3, Sparcl1, Spata25, Spata31d1e, Srpx, Stimate, Tacc1, Taf7l2, Tagln, Tasl2, Tcof1, Tdrkh, Tert,
Tesk2, Tfcp2l1, Tfrc, TMEM28, Tnfrsf13b, Trbc2, Treml4, Trpm6, Tspan11, Tspyl4, Tubb4a, Usp8, Vipr2, Vldlr, Wdfy1, Wdfy4, Wnt2, Yju2, Zdhhc3, Zdhhc8, Zfp383, Zfp747l1, Zfp867, Zscan12

Gene list: Pooled Lneps Pre Post-Influenza GSE83467 1
Study: GSE83467
